geniposide
Homo sapiens, Harmonizome dataset LINCS L1000 CMAP Chemical Perturbation Consensus Signatures

A terpene glycoside that has formula C17H24O10. (Chemical Entities of Biological Interest Ontology, CHEBI_5299)

Set type: small molecule perturbation
Association: gene-small molecule associations by differential expression of gene following small molecule perturbation
Measurement: gene expression by L1000 assay

Decreased expression (1):
- SNAP25 (synaptosome associated protein 25)
